CPC002 HCC515 24H-eriodyctol-10.0
Homo sapiens, Enrichr library LINCS L1000 Chem Pert

Set type: genes differentially expressed after treatment with a drug or compound
Resource: https://clue.io/

Up-regulated or higher (55):
- AHCYL2 (adenosylhomocysteinase like 2)
- APOC4 (apolipoprotein C4)
- ARG2 (arginase 2)
- ASAP2 (ArfGAP with SH3 domain, ankyrin repeat and PH domain 2)
- ATXN2L (ataxin 2 like)
- AURKA (aurora kinase A)
- BCL7B (BAF chromatin remodeling complex subunit BCL7B)
- BIRC3 (baculoviral IAP repeat containing 3)
- BMP10 (bone morphogenetic protein 10)
- CACYBP (calcyclin binding protein)
- CALCB (calcitonin related polypeptide beta)
- CAPG (capping actin protein, gelsolin like)
- CCL5 (C-C motif chemokine ligand 5)
- CCNA1 (cyclin A1)
- CDC27 (cell division cycle 27)
- CLASP2 (cytoplasmic linker associated protein 2)
- CLN8 (CLN8 transmembrane ER and ERGIC protein)
- CUL5 (cullin 5)
- CYP51A1 (cytochrome P450 family 51 subfamily A member 1)
- DECR1 (2,4-dienoyl-CoA reductase 1)
- DEXI (Dexi homolog)
- DYNLL1 (dynein light chain LC8-type 1)
- EDA2R (ectodysplasin A2 receptor)
- ELP4 (elongator acetyltransferase complex subunit 4)
- EMC7 (ER membrane protein complex subunit 7)
- ENDOU (endonuclease, poly(U) specific)
- ERVMER34-1 (endogenous retrovirus group MER34 member 1, envelope)
- FBXO9 (F-box protein 9)
- FRS2 (fibroblast growth factor receptor substrate 2)
- GABRR2 (gamma-aminobutyric acid type A receptor subunit rho2)
- GSTM1 (glutathione S-transferase mu 1)
- GZMK (granzyme K)
- IKBKB (inhibitor of nuclear factor kappa B kinase subunit beta)
- IL17RC (interleukin 17 receptor C)
- ITFG1 (integrin alpha FG-GAP repeat containing 1)
- LOC644450
- NPEPL1 (aminopeptidase like 1)
- PDIA5 (protein disulfide isomerase family A member 5)
- PKLR (pyruvate kinase L/R)
- PLXNA1 (plexin A1)
- PPARG (peroxisome proliferator activated receptor gamma)
- PPID (peptidylprolyl isomerase D)
- RFPL2 (ret finger protein like 2)
- RFX1 (regulatory factor X1)
- RGS5 (regulator of G protein signaling 5)
- RPA1 (replication protein A1)
- RPL18 (ribosomal protein L18)
- RREB1 (ras responsive element binding protein 1)
- SIKE1 (suppressor of IKBKE 1)
- SLC38A6 (solute carrier family 38 member 6)
- SLC3A2 (solute carrier family 3 member 2)
- SOX11 (SRY-box transcription factor 11)
- SPINK2 (serine peptidase inhibitor Kazal type 2)
- SSTR3 (somatostatin receptor 3)
- TADA3 (transcriptional adaptor 3)

Down-regulated or lower (48):
AASS, AOX1, AP3S2, ARHGAP25, ASPN, ATF4, BAZ2A, BET1, BICD1, BSPRY, C1QA, C1QB, CD4, CDH6, CENPC, CHD8, CNOT8, CTSZ, CXCR4, CXCR5, DVL1, EPS8, EPS8L1, FERMT2, GAPDH,
IFI44L, INTS9, ITGA2, ITGB5, KIR3DL1, KRT5, MAN2B1, MMP2, NABP1, NCK2, NEU2, NPBWR2, NREP, ORC1, PCLAF, PGAM1, PMP22, RARB, STUM, TBC1D1, TCF12, TPI1, UGDH
